# etacrynic acid-1565

Organism: Homo sapiens
Source: Harmonizome dataset CMAP Signatures of Differentially Expressed Genes for Small Molecules
Set type: small molecule perturbation
Association: gene-small molecule associations by differential expression of gene following small molecule perturbation
Measurement: gene expression by microarray

Increased expression (99):
- PIR (pirin)
- UNKL (unk like zinc finger)
- PREPL (prolyl endopeptidase like)
- SLC7A11 (solute carrier family 7 member 11)
- ABCA1 (ATP binding cassette subfamily A member 1)
- CYP2A6 (cytochrome P450 family 2 subfamily A member 6)
- MARK4 (microtubule affinity regulating kinase 4)
- RIT1 (Ras like without CAAX 1)
- RAPGEF2 (Rap guanine nucleotide exchange factor 2)
- VWA5A (von Willebrand factor A domain containing 5A)
- MAOA (monoamine oxidase A)
- RPL13P5 (ribosomal protein L13 pseudogene 5)
- MDC1 (mediator of DNA damage checkpoint 1)
- COX15 (cytochrome c oxidase assembly factor COX15)
- APOL2 (apolipoprotein L2)
- PIK3C2A (phosphatidylinositol-4-phosphate 3-kinase catalytic subunit type 2 alpha)
- KIAA0232 (KIAA0232)
- ANXA2 (annexin A2)
- ZSWIM8 (zinc finger SWIM-type containing 8)
- TULP3 (TUB like protein 3)
- TRIB2 (tribbles pseudokinase 2)
- H2BC7 (H2B clustered histone 7)
- TUFT1 (tuftelin 1)
- TPM1 (tropomyosin 1)
- GLUL (glutamate-ammonia ligase)
- HTT (huntingtin)
- TFE3 (transcription factor binding to IGHM enhancer 3)
- PHTF1 (putative homeodomain transcription factor 1)
- FTH1 (ferritin heavy chain 1)
- RTEL1 (regulator of telomere elongation helicase 1)
- TRADD (TNFRSF1A associated via death domain)
- CNNM2 (cyclin and CBS domain divalent metal cation transport mediator 2)
- GDPD3 (glycerophosphodiester phosphodiesterase domain containing 3)
- PHF21A (PHD finger protein 21A)
- SOS1 (SOS Ras/Rac guanine nucleotide exchange factor 1)
- CCNG2 (cyclin G2)
- LPAR2 (lysophosphatidic acid receptor 2)
- HAAO (3-hydroxyanthranilate 3,4-dioxygenase)
- WASHC4 (WASH complex subunit 4)
- PHYH (phytanoyl-CoA 2-hydroxylase)
- EFHC1 (EF-hand domain containing 1)
- IDH3G (isocitrate dehydrogenase (NAD(+)) 3 non-catalytic subunit gamma)
- GSR (glutathione-disulfide reductase)
- ANXA2P2 (annexin A2 pseudogene 2)
- GBA1LP (glucosylceramidase beta 1 like, pseudogene)
- NUCB1 (nucleobindin 1)
- CTSL (cathepsin L)
- MXD4 (MAX dimerization protein 4)
- SYNRG (synergin gamma)
- GABARAPL1 (GABA type A receptor associated protein like 1)
- CASP6 (caspase 6)
- SAMD9 (sterile alpha motif domain containing 9)
- PGD (phosphogluconate dehydrogenase)
- TXNRD1 (thioredoxin reductase 1)
- SAT1 (spermidine/spermine N1-acetyltransferase 1)
- JRKL (JRK like)
- ING4 (inhibitor of growth family member 4)
- TESK1 (testis associated actin remodelling kinase 1)
- KIFAP3 (kinesin associated protein 3)
- ELK1 (ETS transcription factor ELK1)
- PCLO (piccolo presynaptic cytomatrix protein)
- RHOQ (ras homolog family member Q)
- XPO1 (exportin 1)
- ME1 (malic enzyme 1)
- SQSTM1 (sequestosome 1)
- USF2 (upstream transcription factor 2, c-fos interacting)
- CD84 (CD84 molecule)
- NBR1 (NBR1 autophagy cargo receptor)
- UBE4B (ubiquitination factor E4B)
- H2AC6 (H2A clustered histone 6)
- CYRIB (CYFIP related Rac1 interactor B)
- GCLM (glutamate-cysteine ligase modifier subunit)
- NIPAL2 (NIPA like domain containing 2)
- ZNF516 (zinc finger protein 516)
- TSLIG2 (tRNA splicing ligase complex subunit 2)
- TRIM68 (tripartite motif containing 68)
- ABHD3 (abhydrolase domain containing 3, phospholipase)
- MSRB1 (methionine sulfoxide reductase B1)
- MMP2 (matrix metallopeptidase 2)
- RNASEL (ribonuclease L)
- CYLD (CYLD lysine 63 deubiquitinase)
- CRTC1 (CREB regulated transcription coactivator 1)
- LMAN2L (lectin, mannose binding 2 like)
- TFEC (transcription factor EC)
- GPR183 (G protein-coupled receptor 183)
- NDFIP1 (Nedd4 family interacting protein 1)
- STRA6 (signaling receptor and transporter of retinol STRA6)
- TPST1 (tyrosylprotein sulfotransferase 1)
- STAM2 (signal transducing adaptor molecule 2)
- ATP6V1A (ATPase H+ transporting V1 subunit A)
- WDR45 (WD repeat domain 45)
- TRAPPC11 (trafficking protein particle complex subunit 11)
- SDCBP (syndecan binding protein)
- NQO1 (NAD(P)H quinone dehydrogenase 1)
- OGA (O-GlcNAcase)
- INPP4B (inositol polyphosphate-4-phosphatase type II B)
- CLCN3 (Cl-/H+ antiporter 3)
- GPNMB (glycoprotein nmb)
- DDB2 (damage specific DNA binding protein 2)

Decreased expression (100):
- AGPAT5 (1-acylglycerol-3-phosphate O-acyltransferase 5)
- ASB13 (ankyrin repeat and SOCS box containing 13)
- BATF3 (basic leucine zipper ATF-like transcription factor 3)
- BEX1 (brain expressed X-linked 1)
- C11ORF48
- CA2 (carbonic anhydrase 2)
- CARM1 (coactivator associated arginine methyltransferase 1)
- CCDC86 (coiled-coil domain containing 86)
- CCL2 (C-C motif chemokine ligand 2)
- CLUH (CLUH binding protein of NUMT mRNA)
- CSK (C-terminal Src kinase)
- CTPS1 (CTP synthase 1)
- CZIB (CXXC motif containing zinc binding protein)
- DDX21 (DExD-box helicase 21)
- DLEU1 (deleted in lymphocytic leukemia 1)
- FARSA (phenylalanyl-tRNA synthetase subunit alpha)
- GFI1 (growth factor independent 1 transcriptional repressor)
- GINS1 (GINS complex subunit 1)
- GINS2 (GINS complex subunit 2)
- GLRX5 (glutaredoxin 5)
- GMPPB (GDP-mannose pyrophosphorylase B)
- GPD1L (glycerol-3-phosphate dehydrogenase 1 like)
- HELLS (helicase, lymphoid specific)
- HOMER1 (homer scaffold protein 1)
- IER3 (immediate early response 3)
- IL2RG (interleukin 2 receptor subunit gamma)
- KIF21B (kinesin family member 21B)
- LAS1L (LAS1 like ribosome biogenesis factor)
- LGR4 (leucine rich repeat containing G protein-coupled receptor 4)
- LMNB2 (lamin B2)
- LOC642236
- LPL (lipoprotein lipase)
- MAGOHB (mago homolog B, exon junction complex subunit)
- MFHAS1 (multifunctional ROCO family signaling regulator 1)
- MMACHC (metabolism of cobalamin associated C)
- MPV17 (mitochondrial inner membrane protein MPV17)
- MRPL17 (mitochondrial ribosomal protein L17)
- MTHFD1 (methylenetetrahydrofolate dehydrogenase, cyclohydrolase and formyltetrahydrofolate synthetase 1)
- MYC (MYC proto-oncogene, bHLH transcription factor)
- NCAPH (non-SMC condensin I complex subunit H)
- NEDD8 (NEDD8 ubiquitin like modifier)
- NETO2 (neuropilin and tolloid like 2)
- NIP7 (nucleolar pre-rRNA processing protein NIP7)
- NOC3L (NOC3 like DNA replication regulator)
- NOC4L (nucleolar complex associated 4 homolog)
- NOL6 (nucleolar protein 6)
- NOLC1 (nucleolar and coiled-body phosphoprotein 1)
- NTAQ1 (N-terminal glutamine amidase 1)
- P2RY2 (purinergic receptor P2Y2)
- PADI1 (peptidyl arginine deiminase 1)
- PARP1 (poly(ADP-ribose) polymerase 1)
- PCNA (proliferating cell nuclear antigen)
- PES1 (pescadillo ribosomal biogenesis factor 1)
- PFAS (phosphoribosylformylglycinamidine synthase)
- PFKP (phosphofructokinase, platelet)
- PHLDA2 (pleckstrin homology like domain family A member 2)
- POLR1G (RNA polymerase I subunit G)
- POLR3K (RNA polymerase III subunit K)
- PPAN (peter pan homolog)
- PSMG1 (proteasome assembly chaperone 1)
- PUM3 (pumilio RNA binding family member 3)
- PUS1 (pseudouridine synthase 1)
- PUS7 (pseudouridine synthase 7)
- PWP2 (PWP2 small subunit processome component)
- PYCR1 (pyrroline-5-carboxylate reductase 1)
- RCL1 (RNA terminal phosphate cyclase like 1)
- REV3L (REV3 like, DNA directed polymerase zeta catalytic subunit)
- RFTN1 (raftlin, lipid raft linker 1)
- RGS16 (regulator of G protein signaling 16)
- RPP14 (ribonuclease P/MRP subunit p14)
- RRP1 (ribosomal RNA processing 1)
- RRS1 (regulator of ribosome synthesis 1)
- RUVBL1 (RuvB like AAA ATPase 1)
- RUVBL2 (RuvB like AAA ATPase 2)
- SDF2L1 (stromal cell derived factor 2 like 1)
- SDHAF3 (succinate dehydrogenase complex assembly factor 3)
- SEH1L (SEH1 like nucleoporin)
- SLC27A2 (solute carrier family 27 member 2)
- SLC29A1 (solute carrier family 29 member 1 (Augustine blood group))
- SLC29A2 (solute carrier family 29 member 2)
- SLC39A14 (solute carrier family 39 member 14)
- STC2 (stanniocalcin 2)
- STK39 (serine/threonine kinase 39)
- STRA13
- TAF4B (TATA-box binding protein associated factor 4b)
- TERT (telomerase reverse transcriptase)
- TESC (tescalcin)
- TFB2M (transcription factor B2, mitochondrial)
- TFRC (transferrin receptor)
- TMEM158 (transmembrane protein 158)
- TRHDE (thyrotropin releasing hormone degrading enzyme)
- TSEN2 (tRNA splicing endonuclease subunit 2)
- TTF2 (transcription termination factor 2)
- TWNK (twinkle mtDNA helicase)
- UBE2NL (ubiquitin conjugating enzyme E2 N like (gene/pseudogene))
- UCK2 (uridine-cytidine kinase 2)
- UNG (uracil DNA glycosylase)
- WDR3 (WD repeat domain 3)
- WDR43 (WD repeat domain 43)
- ZNF593 (zinc finger protein 593)
